Organism: Homo sapiens
Source: Enrichr library LINCS L1000 Chem Pert Consensus Sigs
Set type: genes differentially expressed after treatment with a drug or compound
Resource: https://maayanlab.cloud/sigcom-lincs/#/Download

Up-regulated or higher (245):
ABCB1, ABCC4, ABCC5, ABHD6, ACAT1, ADGRG2, AHSG, AKR1C2, AKR1C3, ALB, ALDH1B1, APOA2, APOB, APOH, AREG, ARG1, ARHGDIB, ARHGEF10, ARMCX6, ASCL1, ATP5MC3, BAD, BAG3, BAMBI, BAX,
BCHE, BEX1, BEX3, BGN, BICD2, BIRC2, BST2, BUD31, C4BPA, C4BPB, CACNA2D2, CALD1, CAPZA2, CCN1, CCNB2, CCND2, CCNH, CDC25A, CDH2, CDV3, CEMIP, CHEK1, CHI3L1, CHMP4A, CHMP6,
CITED2, CNN3, COBLL1, COL11A1, COL2A1, COL4A2, COL5A1, COL6A3, COL8A1, COMP, CRP, CSK, CTNNAL1, CX3CR1, CXCL9, CYFIP2, CYP3A5, DAB2, DDAH1, DHDDS, DLK1, DMD, DUSP2, EDIL3, EEF1A2,
EFEMP1, EHD2, EIF5, EIF5A, EPHA3, EPS8, F2R, FABP1, FABP7, FAM162A, FASN, FASTKD3, FGFR1, FGFR3, FGG, FLG, FN1, GASK1B, GINS2, GNAI1, GNG11, GPX1, GRSF1, GSN, HOXC10,
HPN, HSPB1, HSPB8, ID1, ID2, ID3, IFRD1, IL18, ITGAE, ITGBL1, ITIH2, ITM2A, JMJD6, KCNMA1, KCTD12, KRTAP1-1, L1TD1, LAMA3, LGALS3BP, LPCAT1, LSM8, LY6E, MAD2L1, MAOB, MARCKS,
MBNL1, MEST, MET, METTL5, MFAP2, MGLL, MRPL12, MRPS30, MYB, MYBL2, MYH10, MZB1, NADK, NDUFS6, NINJ2, NMU, NNMT, NPRL2, NPY1R, NRCAM, NRN1, NUAK1, NUDCD3, NXN, OLFM1,
ORM1, OSMR, P3H2, PCP4, PDZD8, PEG10, PID1, PIEZO2, PLBD1, PLEKHM1, PLSCR3, PMVK, PPP1R3C, PPP2R1B, PRKCB, PTK2B, PTPN13, PTPN3, PXMP2, RAB21, RAB40B, RBM34, RCOR1, RELN, RIT1,
RRP8, RWDD1, RXRA, S100A12, S100A4, S100P, SCG5, SCNN1A, SELENOW, SEMA3C, SERPINB2, SERPINE2, SGCE, SH3BGRL, SIGMAR1, SIRT3, SLC16A6, SLC17A6, SLC25A46, SLC2A6, SLC37A4, SLC3A1, SMAD7, SMAGP, SNRNP27,
SNX7, SOCS2, SOSTDC1, SPARC, SPINK1, SRD5A1, SRGN, STK39, TARBP1, TCF3, TFPI2, TGFBR2, THBS2, THY1, TIMCC, TIMM13, TIMM17A, TIMM22, TIMP3, TIPARP, TLR4, TMEM126B, TMEM176B, TNNT1, TOX,
TRIB3, TRIP6, TSPAN12, TSPAN7, TSPO, TTR, TXN, TYRP1, UGCG, UGT2A3, UQCRH, VCAM1, VDAC1, VPS41, WDR7, WTAP, XPA, YIF1A, ZBTB35, ZMIZ2

Down-regulated or lower (239):
ABCG2, ABHD4, ACO2, ACTA2, ACTB, ACTG2, ADM, AFF1, AKR1B1, AKR1B10, ALDH1A3, ALDH3A1, ANKRD10, ANKRD28, ANXA1, AQP3, ARHGEF3, ATF3, ATP1A1, ATP2A2, BAZ2B, BCL11A, BID, BMP7, BTG3,
C1GALT1C1, CA2, CALB1, CAPG, CAPN2, CCL13, CCL18, CCNA1, CD1C, CD53, CDH3, CDK6, CENPE, CHGB, CHIT1, CHRNA3, CHST11, CLDN8, CLGN, CLU, CNOT4, COL18A1, CPA3, CPVL, CSGALNACT1,
CSTA, CTNND1, CTSG, CXCL1, CXCL2, CXCL5, CXCL8, CYP4B1, CYTIP, DAXX, DEFB1, DERL1, DHRS3, DNM1L, DRC9, DSG3, EDN3, ENPP4, EPB41L3, ERAP2, ERGIC3, ERVMER34-1, EYA1, EYA2, F13A1,
FAM107A, FBXL12, FEZ1, FLT3, FNDC3B, FOXG1, FXYD3, G6PD, GABRP, GALC, GALNT3, GALNT7, GATA6, GFPT2, GOLM1, GPM6B, GPR171, GREM1, GRIA2, GRN, GSTK1, GSTP1, GSTT1, GUSB, HBB,
HERC5, HLX, HOXA5, HSPA2, ICMT, IFI30, IFITM1, IFT88, IGSF1, IL1RN, IL33R, INHBB, INSR, JMJD1C, KAT2B, KAZN, KLK10, KRT14, KRT16, KRT17, KRT5, KRT6A, KRT81, LAMC2, LITAF,
LPAR2, LRRN3, MAPK6, MDK, MED1, MEIS1, MFHAS1, MMP11, MMP12, MMP28, MPHOSPH8, MTUS1, MXI1, MYH11, MYO5C, NBN, NES, NFATC3, OLFML2A, OXA1L, PBX3, PCDH9, PDE8B, PDIA6, PHIP,
PI3, PITX1, PLAT, PLAU, PLTP, PPP2R5E, PRAME, PRKCQ, PTK2, PTPN4, RAB4A, RAP1GAP, RBMS1, RGCC, RGS5, RHOBTB3, RIPK2, RNASE1, RNF144A, RPS4Y1, RPS6KA1, RPS6KA5, RRAGD, RRBP1, RSAD2,
S100A2, S100A7, S100A9, SAT1, SCGB1A1, SCGB1D2, SCGB2A2, SDC2, SELENOP, SFN, SFRP1, SLC12A2, SLC16A1, SLC26A2, SLC35A3, SLC46A3, SLC4A1, SMAD3, SMARCA1, SMCHD1, SORBS3, SPARCL1, SPART, SPRR1A, SPRR1B,
SPRR3, SRC, SSBP2, STC1, STK10, STUB1, TARP, TBC1D31, TBX2, TCIM, TGIF1, TKTL1, TMC5, TMX4, TNFRSF10B, TNFSF10, TNFSF4, TRANK1, TREM1, TRIM2, TRIM29, TSPAN1, TXNIP, USP18, VIM,
VLDLR, VSNL1, VTCN1, WFDC2, YPEL1, ZBTB18, ZBTB20, ZEB1, ZNF12, ZNF264, ZNF302, ZNF331, ZNF395, ZNF652

Gene set: Piperine
